reserpine
Homo sapiens, DSigDB

Evidence: expression signature from Connectivity Map microarrays

Down in MCF7 cells (5):
ATXN7L3B, BAZ1B, MED18, PSME4, TXLNA

Up in MCF7 cells (3):
- CHAC1 (ChaC glutathione specific gamma-glutamylcyclotransferase 1)
- DDIT4 (DNA damage inducible transcript 4)
- SLC7A11 (solute carrier family 7 member 11)

Down in PC3 cells (3):
- MYH11 (myosin heavy chain 11)
- PBOV1 (prostate and breast cancer overexpressed 1)
- SSX1 (SSX family member 1)

Up in PC3 cells (17):
ANKRD12, ATP6V0E1, CLDN4, DMBT1, HSP90B1, INSIG1, MIR612, NEAT1, NUCKS1, PGK1, RHEB, RUFY2, SLC16A3, STC1, TWF1, UTP18, WIPI1
